BRD-K11089039
Homo sapiens, Harmonizome dataset LINCS L1000 CMAP Chemical Perturbation Consensus Signatures

Set type: small molecule perturbation
Association: gene-small molecule associations by differential expression of gene following small molecule perturbation
Measurement: gene expression by L1000 assay

Increased expression (174):
FBXL14, TENM3, RNF44, LIPG, DNAJB6, SLC28A3, NMNAT2, BAG3, HSPH1, MKNK2, NEFM, TSC1, ATP8A1, HYOU1, ADIPOR2, ENDOD1, CHORDC1, DPYSL2, STMN2, CHGA, RBBP5, GAP43, CCNA1, SEL1L3, SORT1,
MBNL2, EPHA4, NDRG4, DNAJB4, SOX2, PAPSS2, ARID3B, UGDH, EDEM3, RPS6KA2, CALY, PIPOX, KLHL24, AGO3, IL33R, PCSK2, DNAJB9, BTF3P11, RNASE3, GOT1, KHDRBS3, HSD17B6, RHOH, IFI6, CITED2,
CRHBP, BSG, CHI3L1, RAB14, CNR1, CERT1, FBXW2, HERPUD1, PPARA, TXNL4B, LIN37, GNG3, MMP10, LAPTM5, TEK, PJA2, RGN, IL17RA, PLAG1, TNFRSF17, ZMIZ1, CTH, FLCN, ZNF473, ALDH2,
TRIB3, FICD, UAP1L1, PHGDH, RNPS1, MMP1, FMO5, HSPA13, KDM3A, CCNT1, ATF7IP, SEL1L, ZFP36, SPRING1, FABP1, FKBP1A, GPC4, SAMHD1, GRK5, NTRK1, KCNJ14, PRRC2B, CELF2, IRF9, IRF7,
CBLB, MKKS, ATP1A1, DNAJB1, ARID3A, NCF1C, RIMBP2, TNFRSF10D, EDNRB, SARAF, HP, RNF103, CLK4, UGT2A3, IFNGR1, HDAC5, CD79A, ZBTB7A, ICAM3, TNFSF9, FBXO46, ISG15, ELL2, FZD4, EEF2,
RETN, GID8, SH2B2, DNAJC3, SLC38A1, PWWP3A, STX3, TOB2, GPBP1L1, PCF11, HBP1, CALHM2, ASNS, ALB, PRMT2IP, JMJD6, LCP1, MOAP1, RABIF, PTCH1, FNBP1, FAM117A, TSPYL2, TADA3, NPTX2,
STXBP1, MMP28, RGS16, WASL, MYOG, SULT1C2, ACSS3, DDX49, NKRF, CSNK1A1, ZNF250, DBP, SSR3, ARID4B, MYCN, ISCU, SLC17A9, PROSER1, EFNB2, IZUMO4, FBXO28, PARM1, EZR, TNNT2

Decreased expression (241):
NAE1, LBR, SNAPC5, COQ3, GPN2, MAGEA3, MAGEA12, TRIP13, RPA2, GALE, RPGRIP1L, RXYLT1, NIT2, TXNRD3, CYREN, STAMBP, COMT, NDUFB2-AS1, AKT1, PCID2, PSMA4, IFT56, IFNG, HPF1, DKC1,
GSTT2, CLUL1, RBFA, REV3L, MR1, C3orf18, STX4, CENPX, UMPS, ROR2, CHMP6, LINC01565, DYNLT1, CDC16, JMJD7, SLC24A1, ERAP2, EFHC1, PLAGL1, NBN, PRMT3, PDGFC, CASP4, DEK, NAT10,
MTCH2, ASMTL-AS1, HDDC2, EEF1A1, KRT4, CUTC, LRBA, EXOSC9, INSL4, MKS1, VRK2, UBE2D4, RANBP1, U2SURP, SMS, CIAO1, SNUPN, AGBL2, LMF1, PSMB1, CHAD, SRBD1, TMEM185B, UBE3C, PSMB10,
SLC5A7, TTC12, LY75, ZNF750, PSMB2, COA1, TCF12, KIF25, METAP1, SLC35E3, PPIH, HAUS4, PRAME, FBXO22, PARP3, CFAP69, FGGY, MTMR1, AGK, HEMK2, H3-3B, RAD51C, LAIR2, AARSD1, METTL1,
MNS1, ELOVL1, NEK11, PSMC1, CCDC170, GSTO1, GPR171, DTNB, PSMA2, TRIM32, FBXO40, IFT70A, GZMB, KIR2DL4, MTIF2, CCT6A, MTHFS, PAXIP1, PIR, TP53I3, CHAF1B, RTCB, NUP107, CYP2A13, MITF,
NIPSNAP2, MAGEA10, PWP1, HS3ST1, FAT1, UPK1B, MRM2, TCIRG1, BLVRA, ISLR, TMED1, PTPRU, LARP7, COA3, SRSF3, ASIC1, ELF5, SNRPD1, TRAF3IP2, MMACHC, UPK2, NF2, DLX6, MTG1, PSMD14,
SIRPG, CXCR3, MCM6, SLC38A6, LGSN, RAB25, QSER1, MPHOSPH6, HNRNPD, LGALS13, NQO1, MPI, PSMC6, NUP54, CIAO2B, DDX19A, IFT81, SKIC8, CBY1, ENTPD3, CACNA1G, XPA, DCLRE1A, GALT, AGO1,
LRP5L, DDX46, STRA6, TMEM134, CENPN, FAM114A1, COPS6, POLA2, PSMB5, RPL10, KIAA0319, UBL4A, LSM6, OSGIN2, HARS2, DCTD, REV1, CYP2F1, SNX13, COMMD4, CFAP44, MCM9, CLMN, OGFOD2, CD1B,
KANK2, OR7E24, MAP6D1, FAM66D, CCT6B, FGF23, VPS54, CCNO, DECR1, ORC2, KAZALD1, BBOF1, DCTPP1, IFT54, MACROH2A2, OLFML2B, SFMBT1, NXPH3, TRMT61B, TINF2, PAX9, EVA1B, STK32B, DUS2, POLR1E,
C5orf15, ZAP70, NCOA1, IL21, PCDHGA9, RANBP17, ZNF226, FAHD2A, NDUFB2, EXT2, MRTFB, CYB561D2, PPIF, PYCR1, KRT33B, NPAT
